Organism: Homo sapiens
Source: Harmonizome dataset LINCS L1000 CMAP Signatures of Differentially Expressed Genes for Small Molecules
Set type: small molecule perturbation
Association: gene-small molecule associations by differential expression of gene following small molecule perturbation
Measurement: gene expression by L1000 assay

Increased expression (27):
- AKR1C1 (aldo-keto reductase family 1 member C1)
- MEF2C (myocyte enhancer factor 2C)
- CXCL9 (C-X-C motif chemokine ligand 9)
- FOCAD (focadhesin)
- IER5 (immediate early response 5)
- AKR1C2 (aldo-keto reductase family 1 member C2)
- 1060P11.3
- EMP1 (epithelial membrane protein 1)
- DLK1 (delta like non-canonical Notch ligand 1)
- AZGP1 (alpha-2-glycoprotein 1, zinc-binding)
- TRIB2 (tribbles pseudokinase 2)
- CEACAM6 (CEA cell adhesion molecule 6)
- AUTS2 (activator of transcription and developmental regulator AUTS2)
- VWF (von Willebrand factor)
- TGFA (transforming growth factor alpha)
- CD93 (CD93 molecule)
- ETV5 (ETS variant transcription factor 5)
- MARCKS (myristoylated alanine rich protein kinase C substrate)
- CTSH (cathepsin H)
- LAMP5 (lysosome associated membrane protein 5)
- ADGRG2 (adhesion G protein-coupled receptor G2)
- CXCL14 (C-X-C motif chemokine ligand 14)
- TYRP1 (tyrosinase related protein 1)
- S100A8 (S100 calcium binding protein A8)
- LAMP3 (lysosome associated membrane protein 3)
- S100A9 (S100 calcium binding protein A9)
- EZR (ezrin)

Decreased expression (39):
ADAMTS1 ADD3 BCL6 BHLHE41 CDKN2A DMTF1 DNAJC15 EPHA3 GGA3 GSTM3 H2AC8 H2BC5 H3-3B HAPLN1 IGKC IGKV1-5 IGKV4-1 INHBA ITGBL1 KRT18 KRT8 LLGL2 LOC100505650 MAP7 MLLT11
MPO MRPS7 PDE1A PDGFRA PLOD2 RARRES1 SAP30BP SPON1 SUMO2 TFPI2 TGM2 TMEM94 TNFAIP2 VAV3

Set: BRD-K53972329_ruxolitinib_MDAMB231_3_h_0.04_um
